# MCF7 JNJ-7706621 100NM 24H

Organism: Homo sapiens
Source: Enrichr library Sciplex Drug Perturbation Signatures 2025
Set type: genes differentially expressed after treatment with a drug or compound
Resource: https://jaspar.elixir.no/

Up-regulated or higher (500):
YEATS2, HDGF, GPSM2, PPM1E, SRPK1, COBLL1, ZNF124, NSD2, SPATS2, RPRD2, ZNF43, RPL36A, HERC4, ARIH1, PACS1, UBXN2A, MAP3K13, CENPI, PHACTR4, ADCY9, STX12, DIDO1, SWT1, ZNF430, GOLPH3,
RNF216, KATNBL1, DNMBP, VTI1A, VPS53, VASP, SCCPDH, PHACTR2, FZR1, GCH1, YTHDF3, PPP1R3A, PAFAH1B1, SLC19A2, DDB2, SYK, TTC7A, IQANK1, MB21D2, ATXN10, ANKLE2, ARID2, AGPAT3, DNASE1L1, MAP3K20,
SORT1, KRT18, TUBD1, LRIG1, ALG8, GDI2, SLC25A15, ELAPOR1, PDLIM5, CHCHD3, CERCAM, PLEKHA5, USP42, GLE1, HSD17B10, MBTPS1, VCP, RASGRP1, UCK2, FAM193B, CNOT1, FLNA, PBX3, PPDPF, AP2S1,
RPL5, RNASE3, MGLL, TMEM120B, ZFR, TESK2, ARMC9, BDH1, CBFA2T2, POM121C, BTRC, FOXK2, NUCKS1, BRCA2, PPP2R2D, PRKCE, WIPF2, NUFIP2, NUP210L, NXNL2, GNPDA1, ATP5MJ, KTN1, SPOP, MRPL13,
SMYD3, PRKAG2, IMMP2L, HABP4, KRIT1, DENND6A, SGMS1, SAMD12, RPS15, DDB1, CALR, CAPZB, P4HB, GRHL2, PEAK1, QRSL1, TBX2, SHTN1, PSMA5, KRT8, FAM234A, GPRC5A, MRPL37, PCMT1, SYNJ2BP,
ACSF3, UBP1, DPEP2, TBC1D10B, CNOT6L, NUDT5, CLOCK, PFN1, TPI1, STRN3, SCAP, YTHDC1, ELP5, CWF19L1, AP4E1, TM9SF3, KIAA0319L, ITPKC, SUFU, EEA1, ZBTB4, SLC20A1, LRCH3, FLNB, BACE2,
MTMR14, SKA2, RPSA, RUBCN, H2AZ1, SLC25A2, MCM7, RASSF3, DDHD1, NOS1AP, PTTG1IP, GNAQ, SELENOF, GTF2F2, EZH2, XPR1, COX5B, THSD4, TTC6, MACROD1, NEDD4L, DLGAP5, STAU1, INTS6, SULF2,
PPIB, FTO, CSNK1G1, EPRS1, ACVR2A, RPS3, AVL9, TAGLN2, SUPT16H, PTK2, CERS6, HIPK3, DPM2, DHX8, TIAM1, S100A11, SNRPD3, PRELID2, DOP1A, TCP1, ZMIZ1, PFKP, PRC1, PAPOLA, POLA2,
EEIG1, USP4, GAN, STXBP5, ABHD12, PRR14L, CLU, ZZEF1, MAP2K5, SERPINA3, CAPNS1, PDCD6, VPS72, CTNNA1, CHRNA5, UBL4A, PTPN9, BTBD7, TICRR, RAB11FIP1, PPP2R1A, RPS21, STAT3, NHERF1, CEP78,
PSMC3, MAP3K2, PRKCSH, RHOBTB3, BMPR2, KMT2C, TEAD1, RBM12B, GPC6, CEP250, SMARCC1, TTC21B, SCAMP2, MTPN, PDE4D, RGS6, RUVBL2, ERI3, SLC26A2, SEPTIN9, QPCTL, ACOT8, THAP4, ZBTB11, MYCBP2,
NADK, ACTR2, SEC24A, PRKCA, RALGAPA2, SRSF4, ZNF367, STIP1, TRAPPC9, PTMS, LRRC75A, AUP1, SLC7A5, LLGL2, SMG1, WWTR1, CIZ1, UBB, GOLGA8B, PHPT1, THOC7, GBE1, PPM1D, SLC9A1, AFF4,
PTEN, LAMA5, SUCO, RIOK3, CTSD, ZDHHC5, ENO1, PSMD4, KIF15, ANK3, RTN3, DENND5A, SPIDR, ABL2, HECW2, MZT2A, MYOF, GREB1L, CALM2, TCF7L2, GNB1, RTN4, GGA3, PSMB2, ITGA2,
ARID1B, MLEC, ST6GALNAC2, PRKD2, LAMP1, NOP58, UBR5, HSPB1, SNRPC, CLDN4, JTB, MAST2, MCCC2, SBNO1, MARK2, TEX14, AOPEP, MBOAT7, PCBP3, TBC1D12, HNRNPM, S100PBP, GRIPAP1, UGGT1, TRIM25,
MYH14, RPS5, ANXA2, LTBP4, MBNL2, ATXN7L1, CELF1, MAZ, RTTN, WDR47, ARPC1B, DLGAP3, TAOK3, PLOD3, RAD51C, CS, PARD6B, UBA52, PPM1G, HILPDA, RPL7, BTF3L4, CLIC4, HS6ST3, PHF21A,
QKI, AAK1, PDE8A, CDC25C, RGS12, RPS10, ERBB4, GRB2, NDUFS1, ERGIC1, MRPL14, RPL19, ECPAS, BRIP1, METTL6, TTC28, PLS1, PDLIM7, CARHSP1, PTPRE, SOD1, DTNBP1, TXNRD1, ZNF718, KRT19,
MCRS1, ZNF609, LOC112694756, TFDP2, LURAP1L, RBM23, TRERF1, ZDHHC12, PKIB, SLC71A2, CHD8, TUBB, PARD3, CSE1L, TRAF3, NPDC1, E2F3, SFXN2, EIF4G1, RPLP1, ARHGDIA, AKIRIN1, YWHAZ, GSTM3, NT5DC2,
RB1, DCAF4, BCR, HIPK1, COMMD2, GRAMD1A, CLPTM1, PSMD6, HSP90AB1, GPD2, RARA, CAMSAP2, RPL13A, RRP12, MAN2B1, LMBR1, UBE4B, ULK2, TUBA1C, RBFOX2, BSG, CIAO2A, CDK14, MAN1B1, N4BP2L2,
SLC38A9, PSMD8, SETD5, PKM, ZNF644, ACYP2, H2BC5, MSI2, PODXL, RPS6KB1, PRMT1, TXNDC16, NFATC3, TUBA1B, SEPTIN6, HSPD1, DAD1, AP1M2, ENOX2, JMJD1C, ULK1, MACROD2, HEATR6, ITGB4, YLPM1,
MALRD1, CRY1, CMIP, CHKA, PTP4A2, TENM3, HDGFL3, GAPDH, DNA2, DYM, UQCRH, RNPEP, AKAP8, RPL38, EXOC6, EEF1A2, POTEF, VPS45, ATP6V0D1, BACE1, DYNC2I2, TIMP1, ATG2A, UBA1, BCOR,
FNBP1, DENND1A, RAD9A, SETD2, KAZN, GSE1, CTNND2, RPS9, RARS2, RPN1, WNT7B, OGFR, PTPN1, PRKRA, SND1, KIFBP, CENPP, PA2G4, PARP9, AP3B1, PSMA4, COPB2, UGDH, RPRD1A, APLP2

Down-regulated or lower (498):
SPATA13 HLTF CA8 CREBBP EFNA5 CYB5B CHD7 ARIH2 MYO6 TMEM245 PPP4R1 EIF3G MORF4L1 GNGT1 LARP1 VMP1 RNF115 ATG10 DNAJC5 RAD51B DLG1 ENPP1 HEATR5B SAPCD2 NHP2
PLOD2 ABHD3 GLG1 FANK1 RBM39 PAN3 COG5 ANKRD27 ICA1 SELENOS BRD2 SLTM MRPS34 ATP2B1 SOS1 FOXP1 STIL MKLN1 RHPN2 CCT7 HLA-A TSC22D1 NR2F2 GREB1 PPP1R12B
PUM1 IGF1R ZNF217 PHIP SLC25A29 DHX57 MESD FAM185A TPD52L1 EMP2 MBNL1 PDSS2 EVL RPL18 RBM6 SYDE2 KIF13A TCF20 SRSF10 KDM5B PPP2R2A SEC16A ABHD2 GATAD2A FAM222B
DCAF7 ZNF782 WEE1 ERBB3 USP1 RPS11 GOLGB1 PLCB1 NPNT MARK3 RNASET2 TUG1 FAM120B CLASP1 ATRNL1 UACA PARD3B SYT1 UBE2E2 XBP1 RCC1L DNAJC2 MRTFA ARTN MACF1
TOMM20 MAU2 FARS2 EMCN NIBAN2 ATP11C SLC12A9 ADGRG6 EXT1 RNASE1 TRIM66 ATRX UGGT2 RPS27A WDFY2 ADD1 ABCA5 CNOT2 EPS15L1 TBL1X DCAF10 DSCAM NCOA2 RIPOR3 TMEM165
MLF2 HM13 SLC39A6 MAML3 EIF3B FAM204A SIPA1L1 CYRIB LDLR P2RX4 RPS17 GSK3B MICU2 SRGAP1 SYNGR2 TTC39B PITPNC1 IFI27 WASF2 PHF20 CDK6 USP14 SERINC5 IFI6 NCAM2
PTPRK ZNF652 SVIL TRA2B PDS5A PKP4 LARP4 RALGPS2 RPS6 FBP1 FAF2 TULP4 FRYL MCM3AP OGA RPS6KA5 SERP1 VPS26C TRPS1 COG8 PTPRG IQGAP1 PPIP5K2 CD55 SLC24A3
SPPL3 ATXN1 CYP20A1 CHD6 IRS1 BRWD1 ST13 SEMA3C APOLD1 DTNB AUTS2 APBB2 SCUBE2 SLC7A2 NRG3 TPR KCNK5 PPP4R3A INTS1 DAAM1 NIN EIF1 MRPL48 RPS24 H1-10
NCOR2 ZNF106 ZNF611 COL5A1 PTBP2 NEBL SLC2A1 PCLO RBBP6 EFR3A KAT6B TM7SF3 TFRC SMIM44 SPTLC2 DDX46 STARD13 RAD21 ARHGAP35 GTF2IRD2B IGFBP5 NUP58 CTBP2 HCFC1 HLA-E
PAPSS2 ELF2 MYH9 RPL10A MAGED2 MUC16 RPS18 NHS PIP4K2A GTF2I LAPTM4A DCTN4 AKAP9 TASOR2 H3-3B ZFHX3 SLC1A5 TNPO3 TET2 CUL5 PRMT2 ANKRD17 EEF2 TMBIM6 ATXN7
PLEKHA8 SMARCD2 TTC3 YWHAE NCOA3 MIPEP TACSTD2 TBL1XR1 PCSK6 GPATCH2 ZKSCAN1 SLC9A7 NBEAL1 PPP1R12A UVRAG CSNK2A2 AREL1 LSR ATIC MED13L PRPF6 SETX PABPC1 PLEKHA6 GABPB2
GALNT10 ZFC3H1 COX19 RALGAPA1 FMN1 DDX6 UBE4A GGA2 APOD CPT1A KPNA3 SNRPD2 ATOSA BIRC6 SNX27 RUFY1 INPP4B PICALM NCOA1 CELSR1 NTN1 ATP2C2 SYTL2 PDZD2 ADIPOR2
R3HDM2 SACK1B TPX2 TCF12 UBE2K CHFR MYO1B TMOD3 USP15 HECTD1 CFAP44 POLR1A PRAG1 STK24 UBAC2 GALC SLC6A14 ARHGAP44 DNAJC22 MEF2A TMED10 PGR SMARCC2 ELP2 PFKL
DIAPH2 TMCC1 EIPR1 ADCY1 MMP16 VANGL1 SCAPER NRCAM GOLGA4 BMP7 MROH1 STUB1 SENP6 CCND1 SYNE2 RPL12 NSMCE2 NIPBL RAPGEF1 HIPK2 BCL9L UBE3C ESYT2 AZIN1 RPTOR
RPS19 ILF3 AHCTF1 MBTD1 PIK3C2A HMG20B GABPB1 KIDINS220 RPS14 CSTB GRN CLASP2 GDE1 SLC38A1 KCNK6 HIBADH TMEM164 RSF1 KLHDC3 TMED8 ANKRD12 TMEM150C AKAP13 METTL2A RNASE12
GCC2 ROCK2 STK10 ASTN2 CSDE1 SOX4 NEK7 RPS29 BRD4 CCNY RBM25 RAP1A ESR1 IGBP1 VPS13B ASCC1 RPS12 PTRH2 BBX SEC63 TUFM KATNIP RNF213 FREM2 DSPP
TRIP11 DTNA OVOL2 SPTBN1 AMBRA1 GPR107 GATAD2B RAB1B ITGB5 ZNF292 TAF7 SHISA9 ZC3H13 SERINC3 RTL8C PRR11 DOP1B BPTF PCED1B SCD PTPRF XPO1 LRRFIP2 ZC3H18 FER
CHD3 ATP2A2 CCSER1 MIDEAS TPBG HERPUD2 UBXN4 TANK HADHA ARFGEF1 FBXO11 XXYLT1 ZC3H4 LEPROT SPTSSB EPB41L5 TANC2 RPL28 ADARB1 FAM13B NVL KIF21A KMT2E PIK3CB APP
DIP2B COL4A5 AGAP1 TMEM178B RABEP1 DIP2C BAZ2B GSPT1 TRIR GFRA1 SLC35F5 STMN1 KCNK1 ANAPC5 RANBP2 DNAJB1 SCARB2 VCL TRPM7 NBAS RASSF8 ENSA RPL29 UTRN NOTCH2
LDLRAD4 PKN2 SMURF2 WDHD1 TOP2B CDK19 EEFSEC NT5C2 ADAMTS19 TBC1D9 CCDC6 POLG2 MED13 CUX1 ATP9A CELSR2 PRLR ZFAND6 APPBP2 BTBD9 FOXK1 SH3YL1 DENND1B
